Gene list: BRD-K51556300_-666_MCF7_6.0_h_10.0_um
Species: Homo sapiens
Database: Harmonizome dataset LINCS L1000 CMAP Signatures of Differentially Expressed Genes for Small Molecules
Set type: small molecule perturbation
Association: gene-small molecule associations by differential expression of gene following small molecule perturbation
Measurement: gene expression by L1000 assay

Increased expression (116):
- SERPINA1 (serpin family A member 1)
- CYP1B1 (cytochrome P450 family 1 subfamily B member 1)
- TAC1 (tachykinin precursor 1)
- HSPA13 (heat shock protein family A (Hsp70) member 13)
- DCN (decorin)
- LIPA (lipase A, lysosomal acid type)
- FADS1 (fatty acid desaturase 1)
- HMGCS1 (3-hydroxy-3-methylglutaryl-CoA synthase 1)
- PDIA3 (protein disulfide isomerase family A member 3)
- RNASE4 (ribonuclease A family member 4)
- H1-0 (H1.0 linker histone)
- ADGRE5 (adhesion G protein-coupled receptor E5)
- SAT1 (spermidine/spermine N1-acetyltransferase 1)
- ARHGAP29 (Rho GTPase activating protein 29)
- MLLT11 (MLLT11 transcription factor 7 cofactor)
- DDIT4 (DNA damage inducible transcript 4)
- SST (somatostatin)
- TRIM2 (tripartite motif containing 2)
- TIMP1 (TIMP metallopeptidase inhibitor 1)
- TNFAIP3 (TNF alpha induced protein 3)
- CRYBG1 (crystallin beta-gamma domain containing 1)
- CD38 (CD38 molecule)
- GLRX (glutaredoxin)
- TPBG (trophoblast glycoprotein)
- KRT23 (keratin 23)
- SYNGR3 (synaptogyrin 3)
- LXN (latexin)
- SEL1L3 (SEL1L family member 3)
- CD40 (CD40 molecule)
- NTS (neurotensin)
- CRABP2 (cellular retinoic acid binding protein 2)
- CXCL6 (C-X-C motif chemokine ligand 6)
- HOXC6 (homeobox C6)
- CFD (complement factor D)
- HMOX1 (heme oxygenase 1)
- SPON1 (spondin 1)
- ASNS (asparagine synthetase (glutamine-hydrolyzing))
- SC5D (sterol-C5-desaturase)
- DNAJB9 (DnaJ heat shock protein family (Hsp40) member B9)
- VAMP1 (vesicle associated membrane protein 1)
- WIPI1 (WD repeat domain, phosphoinositide interacting 1)
- TMEM100 (transmembrane protein 100)
- MSMO1 (methylsterol monooxygenase 1)
- KRT19 (keratin 19)
- NUCB2 (nucleobindin 2)
- PLA2G2A (phospholipase A2 group IIA)
- EDEM1 (ER degradation enhancing alpha-mannosidase like protein 1)
- ENPP4 (ectonucleotide pyrophosphatase/phosphodiesterase 4)
- GFPT1 (glutamine--fructose-6-phosphate transaminase 1)
- GULP1 (GULP PTB domain containing engulfment adaptor 1)
- PDLIM4 (PDZ and LIM domain 4)
- SDF2L1 (stromal cell derived factor 2 like 1)
- HERPUD1 (homocysteine inducible ER protein with ubiquitin like domain 1)
- NEFL (neurofilament light chain)
- MBNL2 (muscleblind like splicing regulator 2)
- OSBPL10 (oxysterol binding protein like 10)
- SCN3A (sodium voltage-gated channel alpha subunit 3)
- PDGFRA (platelet derived growth factor receptor alpha)
- MAGED1 (MAGE family member D1)
- RASGRP2 (RAS guanyl releasing protein 2)
- CFB (complement factor B)
- SYT1 (synaptotagmin 1)
- NUPR1 (nuclear protein 1, transcriptional regulator)
- 1060P11.3
- ADIRF (adipogenesis regulatory factor)
- RARRES1 (retinoic acid receptor responder 1)
- MMD (monocyte to macrophage differentiation associated)
- SQOR (sulfide quinone oxidoreductase)
- SLC39A8 (solute carrier family 39 member 8)
- PCP4 (Purkinje cell protein 4)
- CAPN2 (calpain 2)
- TSC22D3 (TSC22 domain family member 3)
- PLIN2 (perilipin 2)
- KDELR3 (KDEL endoplasmic reticulum protein retention receptor 3)
- GRK5 (G protein-coupled receptor kinase 5)
- WFDC2 (WAP four-disulfide core domain 2)
- LAPTM5 (lysosomal protein transmembrane 5)
- SEC24D (SEC24 homolog D, COPII component)
- ARMCX2 (armadillo repeat containing X-linked 2)
- HYOU1 (hypoxia up-regulated 1)
- CHRDL1 (chordin like 1)
- FAM13A (family with sequence similarity 13 member A)
- CAVIN3 (caveolae associated protein 3)
- LCK (LCK proto-oncogene, Src family tyrosine kinase)
- NPTX2 (neuronal pentraxin 2)
- SCGB1D2 (secretoglobin family 1D member 2)
- TPD52L1 (TPD52 like 1)
- LY96 (lymphocyte antigen 96)
- EDNRB (endothelin receptor type B)
- CLDN3 (claudin 3)
- IGFBP2 (insulin like growth factor binding protein 2)
- MAN1A1 (mannosidase alpha class 1A member 1)
- BLNK (B cell linker)
- SLC2A6 (solute carrier family 2 member 6)
- INSIG1 (insulin induced gene 1)
- NT5E (5'-nucleotidase ecto)
- HGF (hepatocyte growth factor)
- HSPA6 (heat shock protein family A (Hsp70) member 6)
- ISG20 (interferon stimulated exonuclease gene 20)
- TFPI (tissue factor pathway inhibitor)
- IER3 (immediate early response 3)
- SCGB2A1 (secretoglobin family 2A member 1)
- IL15 (interleukin 15)
- FKBP14 (FKBP prolyl isomerase 14)
- SCNN1A (sodium channel epithelial 1 subunit alpha)
- PROCR (protein C receptor)
- DUSP1 (dual specificity phosphatase 1)
- TFPI2 (tissue factor pathway inhibitor 2)
- RGS10 (regulator of G protein signaling 10)
- ASS1 (argininosuccinate synthase 1)
- ADAMTS1 (ADAM metallopeptidase with thrombospondin type 1 motif 1)
- NEFH (neurofilament heavy chain)
- FABP6 (fatty acid binding protein 6)
- FBLN5 (fibulin 5)
- SLC2A5 (solute carrier family 2 member 5)
- CRIP1 (cysteine rich protein 1)

Decreased expression (36):
CDH2, CYTL1, PDGFA, GLUL, IL1RN, AK4, CNPY3, CXCL13, MAFB, SPINK1, SPRY2, DDX21, CCND1, COL4A5, FABP5, RXRA, SETBP1, KMT5B, RRS1, AKR1B10, SATB1, SULT1C2, POSTN, ZCCHC2, NREP,
CDC25A, ASPN, CLDN18, COL15A1, ATF5, TLCD3A, COL5A2, DAPK1, HPGD, GRWD1, COL5A1
